Organism: Mus musculus
Source: Enrichr library RNAseq Automatic GEO Signatures Mouse
Set type: genes differentially expressed between conditions of a GEO RNA-seq study

Up-regulated or higher (250):
1700003F12Rik, A930033H14Rik, Abcc12, Actl10, Actr3-ps, Adam19, Adamts10, Adamts16, Adcyap1r1, Add3, Afp, AI464131, Aloxe3, Amot, Amotl1, Angpt1, Ankrd55, Ap1g2, Arhgap24, Arhgap6, Arhgef15, Arhgef19, Arrb1, Asic2, Atp2b4,
Atrnl1, B4galnt3, BC048502, Bcl2, Bfsp2, Bpifa5, Brinp2, Bzw2, Cacna1g, Cbarp, Ccdc88c, Cd164l2, Cd83, Cdc14a, Cdc14b, Cdkn2c, Cgn, Clca4a, Clrn2, Cnpy1, Cntn6, Cntnap2, Coch, Col19a1, Colq,
Cox6b2, Cpne7, Csta1, Cxcl10, Cxcl13, D330020A13Rik, Ddc, Dmp1, Dnah8, Dok4, Dpf1, Dppa2, Dpy19l3, Dusp15, Dusp4, Dusp6, E2f1, Echdc2, Eif2ak2, Elmod1, Elovl6, Eml1, Epb41l4b, Ephb3, Epn3,
Etv1, Etv4, Etv5, Fam117a, Fam149a, Fam184b, Fbxo2, Fzd9, Gbp4, Rgs16, Gpr3, Gpr6, Gramd4, Grik1, Grin3b, Grk5, Grm7, Gvin1, H2-K2, H2-Q4, Hdc, Hivep1, Hmgn3, Hs3st5, Hsd11b1,
Hsd17b12, Hspb3, Igdcc4, Igf1r, Igfbp4, Ighg2b, Ints6l, Ipo9, Kank4, Kcnb2, Kctd6, Kif13a, Kirrel2, Lama3, Lamb3, Lgals3bp, Lhpp, Liph, Lix1, Lmo7, Loxl2, Lrp8, Ltbp1, Maff, Mafg,
Magi1, Me3, Metap1d, Mfsd12, Mllt3, Mmp13, Mmp20, Muc3a, Mybl1, Mycl, Necab3, Nectin2, Neurog2, Nf1, Nfatc2, Nlrc5, Notum, Nphp3, Nphs1, Npnt, Oplah, Oxtr, Pabpn1, Pafah1b3, Pakap,
Parp12, Pcdhb1, Pcdhb14, Pcdhgc5, Pcgf2, Pfkfb4, Phkg1, Pik3r6, Pkd1l1, Pkd2l1, Pla2g3, Plagl1, Plcd3, Plekhh2, Plk3, Plppr2, Plxnc1, Pnpla3, Podxl2, Ppm1h, Ppp1r3g, Prkag3, Prl2c5, Prrt4, Pstk,
Ptchd4, Ptpn5, Ptpn9, Ptprj, Pygm, Rab3d, Rasa4, Rassf10, Rdh11, Rhbdl3, Rhebl1, Rhobtb1, Rhobtb2, Rimklb, Rims4, Ripor2, Rita1, Robo1, Rps6ka5, Sack1d, Samhd1, Scg2, Sec14l2, Sema3e, Sema6a,
Sh2d4b, Shc3, Shc4, Shisa7, Sipa1l2, Slc13a5, Slc2a8, Slco2a1, Slco5a1, Sms, Spata31e5, Spef1l, Spred1, Spred3, Spry4, Spsb4, Spx, Tafa3, Tbccd1, Tet1, Thsd1, Tmprss5, Tnfrsf11b, Lcp1, Tph2,
Tpo, Trim16, Trim67, Triobp, Tst, Ttc4, Ttll9, Tuft1, Unc13a, Unc13d, Unc79, Vegfa, Vgf, Vmn2r2, Vstm5, Vxn, Wdr1, Wnt3, Wnt9b, Xaf1, Zbtb8b, Zfp932, Zfp989, Zfpm1, Zswim4

Down-regulated or lower (250):
Tmt1a, Gdf10, Kcne5, Cnbd2, Nrep, Trim27, AI593442, Rbm43, Zcchc12, Tcf19, Fxyd7, Alkbh2, Casp3, Fbln5, Lrrc4, Bmp5, Sparc, Slc35f3, Syde1, Iqsec3, Itgav, Pdlim3, Znhit1, Tbrg1, Syt5,
Npy, Ak4, Bcl6, Plekhg3, Slc35g2, D630045J12Rik, Arl5a, Cblb, Rps4l, Gpr22, Fbxw15, Gstp1, Sh3gl3, Slc25a1, Chn2, St3gal5, Plin3, Ndrg1, Cd81, Fth1, Kazn, Lifr, Cldn11, Fkbp5, Dennd2b,
Gpt2, Bex1, Il16, Tmem200a, Pnma2, Eif5a2, Mgst1, Glra3, Bcat1, Itpk1, Smyd2, Chga, Rell1, Endod1, Saysd1, Prickle2, Tdo2, Zfp948, Galr1, Trim32, Sparcl1, Klf15, Fgfrl1, Bysl, Lrrtm4,
Pxdn, Slain1, Camk1, Bche, Ctso, Nefm, Slco4a1, Cdh19, Egln3, Txnip, Hapln2, Sdc1, Cfdp1, Gpr137b, Pld5, Efnb2, Mt2, Aldh1l1, Cripto, Tmie, Tunar, Jazf1, Gm5069, Tmem178, Hs3st1,
Tceal3, Wif1, Mfge8, Ism1, Hcn2, Gng11, Spsb2, Kcnk1, Smyd5, Gstk1, Zfp365, Pcdh20, Cbr1, Csrp1, Lrrc73, Rcc2, Serf1, Chd9, Hsp90aa1, Gldn, Cfap418, Hsph1, Hrk, Msra, Syngr3,
Pde8a, Ccdc63, Pllp, Gfap, Rhob, Rtl8c, Col9a2, Ramp3, Plat, Slc4a1, Pla2g7, Cpne6, Rida, Acsl5, Lpp, Nefh, Phgdh, Tmem64, Nab1, Bag3, Timp4, Chgb, Pmp22, Ndrg2, Lrrc8a,
Procr, Lratd1, Prr16, Fam107a, Ptprn, Serinc3, Nppc, Akap19, Mkx, Ung, Onecut2, Gpatch4, Slc5a11, Ntng1, Tmem121, Kcnk13, Prdx4, Bcor, Tpm4, Susd6, Smad3, Evi2a, Gm9732, Gad2, Shisa9,
Prxl2a, Egr4, Megf11, Pcsk1, Pik3r1, Casp12, Shisa4, Dusp5, Olig1, Nkain1, Cdh7, Cic, Smco3, BC026585, Nr2f2, Txlnb, Neurod6, St6gal1, Mast3, Tmsb4x, Fkbp4, Gabrr2, Cebpa, Otof, Ppp1r11,
Ccdc3, Dusp7, Selenop, Afap1l2, Kctd15, Ostn, Akap12, Eid1, Hrh2, Lrrc2, Atpaf1, B3gat1, Dbi, Selenbp1, Arhgef4, Fat3, Nebl, Ca4, Plpp3, Cyp2j9, Ramp1, Slc24a3, Kcnj12, LHFP, Dleu7,
Gng4, Neb, Fam163b, Sost, Tnfrsf12a, Gna12, Zcchc24, Nucks1, Stard5, Epdr1, Prkce, Fbxw16, Sorcs1, 9330132A10Rik, Cnn2, Serpina3n, Agt, Map3k20, Btbd3, Kctd12, Cyp4v3, Atoh7, Aqp4, Dynll1, Mt1

Gene list: Gain Atxn1-Cic Spinocerebellar Ataxia GSE108254 1
Study: GSE108254
